# LJP006 PC3 24H-dasatinib-0.37

Organism: Homo sapiens
Source: Enrichr library LINCS L1000 Chem Pert
Set type: genes differentially expressed after treatment with a drug or compound
Resource: https://clue.io/

Up-regulated or higher (73):
AGR2, ALDH1A1, ALDH5A1, ANPEP, AQP3, ASS1, ATP9A, BAG3, BCL6, BIK, CCDC92, CD44, CITED2, CLU, COBL, CP, CSGALNACT1, CST3, DEPTOR, DUSP4, DUSP6, DYNLT3, EFNA1, EML3, FOS,
FOSB, GATA2, GLRX, GOLGA8B, H2BC8, HGF, HLA-DPA1, HOXC6, IGFBP2, ITGA7, KANK1, KLHL21, KLHL9, LTBP3, MAOB, MGP, MYO5C, NELL2, NRN1, PAN2, PBX1, PEX11A, PLAAT4, PNRC1, PRUNE2,
PSCA, RAMP1, RARRES1, SCGB1D2, SCGB2A1, SCGB2A2, SEL1L3, SFRP1, SLC11A2, SLC1A1, SLC25A13, SNX1, SORBS1, SRSF7, TFF1, TFPI, TM4SF1, TNFRSF21, TRIM2, TSC22D1, TSPAN8, TST, UGT2B28

Down-regulated or lower (49):
TIMP3 KRT14 CTSK NAMPT PSPH GLS TYRP1 ETS1 STK10 MICAL2 MLLT11 IGFBP3 GPM6B SPRR1B HSPA13 SGCB INHBA KLHL7 KRT5 SNAI2 EGFR CXCR4 MMP12 SFN S100A2
ARL4C CCND2 LGALS1 P2RX5 CTNNAL1 SERPINE1 CA2 TGFBI CKLF CENPU PRAME EIF5A DSG2 POSTN AREG MAPKAPK3 CXCL8 CD24 HDGFL3 ANXA3 LAMC2 THBS1 HOPX TAGLN
